Organism: Homo sapiens
Source: Enrichr library LINCS L1000 Chem Pert
Set type: genes differentially expressed after treatment with a drug or compound
Resource: https://clue.io/

Up-regulated or higher (127):
GOLGA8H, CCR2, IMPA2, ANXA4, CXADR, RGS1, ASNS, CRISPLD2, CCPG1, BCL2, LAMP5, ALDH3A2, TGFB3, BTG2, PLPP1, SLPI, NR2F1, ERBB3, HSPD1, SNAI2, FRS2, PLXNC1, BLNK, KCNS3, IFI16,
FBLN1, DCN, CLEC2B, AKR1C1, IRF8, FBN2, PERP, GBA3, FHL1, CDH1, SLC38A1, TDO2, PLS1, SCARB2, LAMP3, MFAP3L, PRTN3, FLRT3, ANK3, TXNIP, ITGA4, CASP1, ALAS1, MTCL1, SEL1L3,
HCLS1, HDAC9, MAN1C1, LAPTM4B, C1S, PTPRN2, GATM, PSMB9, FEZ1, KLF4, ECI1, RPS6KA5, BEX1, SKAP2, KRT19, MAOA, DDIT4, SNX7, IFI6, LGALS4, DHFR, PHGDH, PSPH, PLAC8, CASP10,
SDC1, CD1D, CEBPD, ZNF318, CDKN1A, THBS2, PRG2, IL6ST, ENPP4, SFN, OLFM4, ZSCAN18, IFIT1, ASPN, TMT1A, CNPY3, DCLK1, ADD3, RCAN2, ID1, MEF2C, CSTA, CHI3L1, NEBL, PXMP2,
ZFP36, AKR1C2, TERT, MFAP5, DDR1, PBX1, IL13RA2, SLA, FRZB, SORL1, PRUNE2, GPNMB, STON1, H2BC5, HSPA2, CEMIP, EMP2, CXCR4, SCG2, BTBD3, OSR2, SQOR, GSDMB, KLF5, ADGRG6,
ALDH5A1, MDM2

Down-regulated or lower (75):
- AK4 (adenylate kinase 4)
- AMIGO2 (adhesion molecule with Ig like domain 2)
- ANPEP (alanyl aminopeptidase, membrane)
- ANXA2P2 (annexin A2 pseudogene 2)
- AP2B1 (adaptor related protein complex 2 subunit beta 1)
- BASP1 (brain abundant membrane attached signal protein 1)
- BNIP3 (BCL2 interacting protein 3)
- CCDC86 (coiled-coil domain containing 86)
- CD34 (CD34 molecule)
- CD59 (CD59 molecule (CD59 blood group))
- CD99 (CD99 molecule (Xg blood group))
- CLU (clusterin)
- CP (ceruloplasmin)
- CRLF1 (cytokine receptor like factor 1)
- CYP1A1 (cytochrome P450 family 1 subfamily A member 1)
- CYTH1 (cytohesin 1)
- DSC2 (desmocollin 2)
- EFNB2 (ephrin B2)
- EGF (epidermal growth factor)
- ELK3 (ETS transcription factor ELK3)
- EMP1 (epithelial membrane protein 1)
- FLNA (filamin A)
- FOSL1 (FOS like 1, AP-1 transcription factor subunit)
- GLIPR1 (GLI pathogenesis related 1)
- GPATCH8 (G-patch domain containing 8)
- IER3 (immediate early response 3)
- IGFBP3 (insulin like growth factor binding protein 3)
- INHBB (inhibin subunit beta B)
- JMJD6 (jumonji domain containing 6, arginine demethylase and lysine hydroxylase)
- KLK11 (kallikrein related peptidase 11)
- KLK6 (kallikrein related peptidase 6)
- LAMP1 (lysosome associated membrane protein 1)
- LOXL2 (lysyl oxidase like 2)
- LRIG1 (leucine rich repeats and immunoglobulin like domains 1)
- LTF (lactotransferrin)
- MAFF (MAF bZIP transcription factor F)
- MAP4K4 (mitogen-activated protein kinase kinase kinase kinase 4)
- MCAM (melanoma cell adhesion molecule)
- MICAL2 (microtubule associated monooxygenase, calponin and LIM domain containing 2)
- MRPS16 (mitochondrial ribosomal protein S16)
- MSMO1 (methylsterol monooxygenase 1)
- NPY (neuropeptide Y)
- NRGN (neurogranin)
- PDGFC (platelet derived growth factor C)
- PDLIM5 (PDZ and LIM domain 5)
- PEA15 (proliferation and apoptosis adaptor protein 15)
- PHLDA1 (pleckstrin homology like domain family A member 1)
- PHLDA2 (pleckstrin homology like domain family A member 2)
- PLAU (plasminogen activator, urokinase)
- PLTP (phospholipid transfer protein)
- PPBP (pro-platelet basic protein)
- RAD23B (RAD23 nucleotide excision repair protein B)
- RGCC (regulator of cell cycle)
- RNASE1 (ribonuclease A family member 1, pancreatic)
- S100A10 (S100 calcium binding protein A10)
- SEPTIN9 (septin 9)
- SERPINE1 (serpin family E member 1)
- SFRP1 (secreted frizzled related protein 1)
- SLC12A2 (solute carrier family 12 member 2)
- SLC2A1 (solute carrier family 2 member 1)
- SLC35F2 (solute carrier family 35 member F2)
- SLC7A5 (solute carrier family 7 member 5)
- SOX9 (SRY-box transcription factor 9)
- SPHK1 (sphingosine kinase 1)
- STC2 (stanniocalcin 2)
- STK26 (serine/threonine kinase 26)
- TAGLN2 (transgelin 2)
- TGFBI (transforming growth factor beta induced)
- TGFBR2 (transforming growth factor beta receptor 2)
- TM4SF1 (transmembrane 4 L six family member 1)
- TPM1 (tropomyosin 1)
- TREM1 (triggering receptor expressed on myeloid cells 1)
- WDR45B (WD repeat domain 45B)
- XBP1 (X-box binding protein 1)
- ZNF185 (zinc finger protein 185 with LIM domain)

Gene list: LJP008 HA1E 24H-dasatinib-10
